# BRD-A18497530_EI-293_PC3_24.0_h_10.0_um

Organism: Homo sapiens
Source: Harmonizome dataset LINCS L1000 CMAP Signatures of Differentially Expressed Genes for Small Molecules
Set type: small molecule perturbation
Association: gene-small molecule associations by differential expression of gene following small molecule perturbation
Measurement: gene expression by L1000 assay

Increased expression (163):
RGS5, FLT1, TIMP3, ALDH5A1, CALD1, FHL1, CBS, MAOA, CA4, SDC2, H1-2, CPA3, AIDA, ASGR2, NR4A3, GSE1, NPTX2, MT1M, TMSB15A, DCN, INSM1, STON1, COL5A2, SUSD4, FARP1,
A2M, PCK1, CLC, ABAT, GLUL, SPON1, LPAR6, DKK3, CD74, ITM2C, PLVAP, ATF3, COL11A1, INHBA, CCL2, EPAS1, HLA-DQB1, 1060P11.3, SH3BGRL, PLXNB2, POSTN, PCBP2, PYCARD, HSD17B6, F11R,
ITIH2, RGS16, RCBTB2, FN1, SCARB2, PLPP1, EFHD1, STC1, ISYNA1, ACKR3, ADGRF5, DIO1, ADD3, PID1, SULF1, PTPRO, FILIP1L, ERBB4, BHLHE40, COLEC12, GREM1, ALB, IDO1, CPE, ADH1B,
INA, PPP1R3C, GAGE3, BEX4, RARRES2, ASPN, PRG2, ADAMDEC1, GAS6, EXPH5, TSPAN7, TRIM2, COL4A5, PBX3, CES1, SAMSN1, SERPIND1, ZSCAN18, EIF1, NTS, FGFR3, SPARCL1, ZFPM2, FABP1, THY1,
SGK1, ORM1, GATAD1, SERPINF1, MT1E, ANGPTL2, ALDOB, CLCA1, PLPPR1, IFITM1, TF, AHSG, GCG, TCF4, H3C10, IGL, ADA, ID4, GUCY1A1, CADM1, MMP19, VEGFA, FRY, CD9, CD52,
PDLIM3, MXI1, NCAM1, PCSK1, MMP9, ZNF331, GADD45B, CEP70, IGFBP5, HLA-DQA1, CASP1, VTCN1, IL1R1, PON3, ITGA4, UGP2, TMEM204, MXRA5, CKB, MT1F, SCGB1D2, THBS2, KLF9, MMP12, TCIRG1,
LAMP3, ROBO1, HMGN4, MS4A12, ENPP2, FPR3, RNF130, KRT19, GPNMB, NRXN2, IGFBP7, BCL11A, TYROBP

Decreased expression (241):
ABCF3, ACTN1, ADGRE5, ADO, AK1, AKR1B10, ALCAM, AMD1, ANXA3, ANXA5, AQP3, ARFIP2, ARMCX6, ARPC5L, ATG3, ATP1A1, ATP1B1, AURKA, BAG3, BASP1, BIN1, BTBD3, BUB3, CA12, CALM1,
CALML5, CANT1, CAVIN3, CBR3, CCNA2, CCNB2, CD164, CDC123, CDC20, CDC25A, CDC25B, CDK1, CDKN3, CEACAM5, CENPA, CGRRF1, CLCA2, CLTC, COMMD4, COPS3, CORO1C, CRCT1, CSE1L, CSTF1, CUL2,
CXCL1, CXCL6, CYP1B1, DCK, DHX15, DKK1, DLG5, DLGAP5, DNAJB1, DUSP4, DUSP7, ECD, EEF1D, EIF2S1, EIF4E, EIF5A, ELK3, EZH2, F2RL1, FABP5, FABP7, FHL2, FOSL1, FSTL1, FUT8,
GLOD4, GMDS, HEXIM1, HMGCS1, HOXB7, HOXC6, HSPA14, HSPA8, HSPH1, IGFBP6, IMPA1, ITGA6, JMJD6, JPT1, KAT7, KCNN4, KIF14, KLC1, KLK11, KLK6, KPNB1, KRT10, KRT14, KRT17, KRT6B,
KRT7, KRT81, LAMB3, LRRC59, LTF, LY6D, MALL, MAP2K3, MAP4K4, MARCKS, MAX, ME1, MED1, MED6, MET, MGAT2, MKNK2, MNAT1, MORC4, MPRIP, MRPS30, NIPA2, NKX3-1, NOLC1, NOSIP,
NPY, NRBF2, NRIP1, NUP62, NUP98, PAICS, PARP2, PBK, PCLAF, PCNA, PFKP, PHB1, PI3, PIP, PKM, PLK1, PLPP2, PNMA1, POLR2B, PPP2R2A, PPP3CB, PROM1, PRSS3, PSMA3, PSMD11,
PSMD12, PSMD3, PTDSS1, PTGES, PTPN12, PUF60, RAB22A, RAE1, RBM25, RDH11, RET, RGS2, RNMT, RNPS1, RPL27A, RPL36AL, RPL37A, RPL38, RPLP2, RPS11, RRM1, RTRAF, RXYLT1, S100A2, S100A7,
SACM1L, SACS, SAR1A, SERPINB3, SERPINB5, SERPINE2, SFN, SLC12A2, SLC16A3, SLC20A1, SLC35F2, SLC7A1, SLIRP, SLPI, SMAD3, SNAPC1, SNRPB2, SNW1, SOAT1, SOX9, SPRR1A, SPRR1B, SPRR2B, SPTBN1, SRP54,
SRPX, STK17A, SUB1, SUCO, SUV39H1, SYNCRIP, TACC3, TBP, TCN1, TFAM, TFG, TGFBR2, TIPIN, TM4SF1, TMEM11, TMEM97, TNFRSF10B, TNPO1, TOMM70, TOP1, TRAPPC3, TRIM16, TSPAN8, TXLNA, TXNRD1,
TYMS, UAP1, UBE2C, USP22, UTP11, UTP3, VAPA, VGLL4, VPS26A, VRK1, WDR43, WDR82, WWTR1, XPO7, YWHAE, ZNF185
